BRD-U22633929_XMD11-85H_HEPG2_24_h_0.04_um
Homo sapiens, Harmonizome dataset LINCS L1000 CMAP Signatures of Differentially Expressed Genes for Small Molecules

Set type: small molecule perturbation
Association: gene-small molecule associations by differential expression of gene following small molecule perturbation
Measurement: gene expression by L1000 assay

Increased expression (78):
1060P11.3, ABL1, ADRB2, ALDH1A1, ALDH2, AP2B1, ATP2B1, AUTS2, C1R, C1S, CD8A, CDKN1C, CHI3L1, COCH, COL1A1, COL9A3, CRIP1, CSGALNACT1, DNM1, EIF2AK1, EML3, EMP3, ENO2, EPHB2, ETV1,
FUCA1, GPX3, HLA-DQB1, HP, IGFBP3, IGHMBP2, KCNK1, KIT, KLF9, KRT16, KRT17, KRT6A, LGALS8, LTF, LYN, LYST, MAP7, ME1, MLLT11, MMP9, MTSS1, NAV3, OXSR1, PDZK1IP1, PGGHG,
PIEZO2, RAD23B, RARRES1, RELN, RGS2, RHOA, RHOBTB3, RXRA, SCRN1, SELENOP, SERPINA3, SERPINB3, SERPINB4, SF1, SFN, SHTN1, SLC11A2, SNCAIP, SOX9, SPEN, SPP1, SRC, SSBP2, STC2, TARP,
TENT5A, TM4SF1, TPD52L1

Decreased expression (35):
ACTA2, ADGRG6, AREG, C1orf54, CRYBG1, CXCL14, DIPK1A, EDNRB, FBP1, FGFR2, FXYD3, GPNMB, H2AC6, H4C3, HPGD, IFI16, IFI27, IGFBP5, KCTD12, KRT20, NEFL, PAM, PELI1, PHLDA1, PLPBP,
POGLUT2, PRKACB, PTGER4, SLC3A1, SPARC, SPINK1, SQOR, SRPX, STOM, TNFRSF21
